Set: Pentoxifylline_NCI-H2347
Species: Homo sapiens
Database: Harmonizome dataset Tahoe Therapeutics Tahoe 100M Perturbation Atlas
Description: Pentoxifylline perturbation in NCI-H2347 cell line (Tahoe Therapeutics)
Set type: drug perturbation
Association: gene-drug perturbation associations by differential expression of gene following drug perturbation
Measurement: gene expression by RNA-seq

Increased expression (100):
- ITGA2 (integrin subunit alpha 2)
- TMSB10 (thymosin beta 10)
- FTL (ferritin light chain)
- LAMB3 (laminin subunit beta 3)
- MT2A (metallothionein 2A)
- RPLP1 (ribosomal protein lateral stalk subunit P1)
- TPT1 (tumor protein, translationally-controlled 1)
- PTMA (prothymosin alpha)
- HNRNPH1 (heterogeneous nuclear ribonucleoprotein H1)
- RPL34 (ribosomal protein L34)
- RPS19 (ribosomal protein S19)
- SDC4 (syndecan 4)
- RPL23 (ribosomal protein L23)
- EFNA5 (ephrin A5)
- DCBLD2 (discoidin, CUB and LCCL domain containing 2)
- EXT1 (exostosin glycosyltransferase 1)
- LOC112694756 (uncharaterized LOC112694756)
- RPL9 (ribosomal protein L9)
- TACSTD2 (tumor associated calcium signal transducer 2)
- FTH1 (ferritin heavy chain 1)
- TUBB4B (tubulin beta 4B class IVb)
- RPS29 (ribosomal protein S29)
- LMO7 (LIM domain 7)
- RPL35A (ribosomal protein L35a)
- ISG15 (ISG15 ubiquitin like modifier)
- SAMD4A (sterile alpha motif domain containing 4A)
- RPL36 (ribosomal protein L36)
- RPLP2 (ribosomal protein lateral stalk subunit P2)
- PLAUR (plasminogen activator, urokinase receptor)
- RPS8 (ribosomal protein S8)
- GAPDH (glyceraldehyde-3-phosphate dehydrogenase)
- LAMC2 (laminin subunit gamma 2)
- RPS3 (ribosomal protein S3)
- SLC38A1 (solute carrier family 38 member 1)
- HLA-B (major histocompatibility complex, class I, B)
- CTNND1 (catenin delta 1)
- BHLHE40 (basic helix-loop-helix family member e40)
- WSB1 (WD repeat and SOCS box containing 1)
- NAV2 (neuron navigator 2)
- HLA-A (major histocompatibility complex, class I, A)
- SMURF1 (SMAD specific E3 ubiquitin protein ligase 1)
- RPL30 (ribosomal protein L30)
- CALM2 (calmodulin 2)
- RNF19A (ring finger protein 19A, RBR E3 ubiquitin protein ligase)
- GPX4 (glutathione peroxidase 4)
- RPS27 (ribosomal protein S27)
- RPL37A (ribosomal protein L37a)
- RPL13A (ribosomal protein L13a)
- S100A11 (S100 calcium binding protein A11)
- KLF6 (KLF transcription factor 6)
- RPS21 (ribosomal protein S21)
- SOX4 (SRY-box transcription factor 4)
- RPL27 (ribosomal protein L27)
- RPL37 (ribosomal protein L37)
- VGLL3 (vestigial like family member 3)
- RPL32 (ribosomal protein L32)
- LMNA (lamin A/C)
- RACK1 (receptor for activated C kinase 1)
- PSME2 (proteasome activator subunit 2)
- IFI6 (interferon alpha inducible protein 6)
- SMAD3 (SMAD family member 3)
- RPL19 (ribosomal protein L19)
- MYO1E (myosin IE)
- LOC102724023 (glutamine amidotransferase class 1 domain containing 3B)
- EEF1D (eukaryotic translation elongation factor 1 delta)
- RPL38 (ribosomal protein L38)
- EGFR (epidermal growth factor receptor)
- HMGB2 (high mobility group box 2)
- RPL31 (ribosomal protein L31)
- RPL18 (ribosomal protein L18)
- JUP (junction plakoglobin)
- ATXN1 (ataxin 1)
- KPNB1 (karyopherin subunit beta 1)
- RPL12 (ribosomal protein L12)
- RPS17 (ribosomal protein S17)
- RPL36AL (ribosomal protein L36a like)
- GNAI2 (G protein subunit alpha i2)
- AHNAK (AHNAK nucleoprotein)
- FBXO32 (F-box protein 32)
- COX6C (cytochrome c oxidase subunit 6C)
- PLEC (plectin)
- PTPRF (protein tyrosine phosphatase receptor type F)
- OSMR (oncostatin M receptor)
- CAVIN1 (caveolae associated protein 1)
- YBX3 (Y-box binding protein 3)
- DOCK5 (dedicator of cytokinesis 5)
- UQCRQ (ubiquinol-cytochrome c reductase complex III subunit VII)
- H1-0 (H1.0 linker histone)
- MACC1 (MET transcriptional regulator MACC1)
- BCL2L1 (BCL2 like 1)
- AGAP1 (ArfGAP with GTPase domain, ankyrin repeat and PH domain 1)
- MCTP2 (multiple C2 and transmembrane domain containing 2)
- FBXO34 (F-box protein 34)
- UQCRB (ubiquinol-cytochrome c reductase binding protein)
- HMGA1 (high mobility group AT-hook 1)
- FLNA (filamin A)
- EEF1G (eukaryotic translation elongation factor 1 gamma)
- HSPG2 (heparan sulfate proteoglycan 2)
- MYL12B (myosin light chain 12B)
- RPS16 (ribosomal protein S16)

Decreased expression (100):
HSP90B1, TSC22D2, PABPC1, POTEF, HSP90AB1, IGFBP3, ERO1A, RBPJ, GRB10, FAM13A, FXR1, FNDC3B, HSP90AA1, CANX, KMT2E, ADAM9, PTK2, RNF145, APLP2, UBA6, MXD1, MAP4K5, DYRK1A, PCBP2, PDIA3,
DSTN, CCNL1, P4HB, ZNF292, TBL1XR1, ZFAND3, HILPDA, LDHA, CALR, RYBP, NUP58, RLF, SSBP2, NPEPPS, SLC2A3, ZNF207, TOP1, UBC, PDIA6, USP3, COPA, ARID4B, HNRNPA1, TFG, MKLN1,
CLIP4, SQSTM1, MBOAT2, FHIP1A, VEGFA, NAMPT, QKI, SETD5, GARS1, MAP4K4, RIOK3, HNRNPC, KDM5B, RHOA, HSPA9, PSMD14, HERC5, P4HA1, RNASE3, IRF6, ARRDC3, BNIP3L, FOS, CDC73, ZFP36L1,
WAC, PTPRJ, PAPOLA, CTNNB1, GFPT1, EIF4G2, GPBP1, TMBIM6, CAPZA2, EIF5, MBNL1, MEF2A, TPM3, TRA2A, ELL2, EIF2AK2, RHEB, MATR3, YBX1, PARD3, RAB7A, WASF2, HSPD1, DHX15, MIER1
